Organism: Homo sapiens
Source: Harmonizome dataset Carcinogenome Chemical Perturbation Carcinogenicity Signatures
Set type: small molecule perturbation
Association: gene-small molecule perturbation associations by differential expression of gene following small molecule perturbation
Measurement: gene expression by L1000 assay

Increased expression (7):
- RFC2 (replication factor C subunit 2)
- BAD (BCL2 associated agonist of cell death)
- IKBKB (inhibitor of nuclear factor kappa B kinase subunit beta)
- RNPS1 (RNA binding protein with serine rich domain 1)
- TRMT112 (tRNA methyltransferase activator subunit 11-2)
- GAPDH (glyceraldehyde-3-phosphate dehydrogenase)
- LRPAP1 (LDL receptor related protein associated protein 1)

Decreased expression (9):
ITFG1, MAPK13, RHOB, CXADR, FBXO21, MT1X, KIF20A, SESN1, S100P

Gene set: CRCGN015_HEPG2_48H:D07
2,4-dinitrotoluene 99.96 um perturbation at 48 h in HEPG2 (Carcinogenome)
